# BRD-K93123848_RAF 265_A549_24_h_0.04_um

Organism: Homo sapiens
Source: Harmonizome dataset LINCS L1000 CMAP Signatures of Differentially Expressed Genes for Small Molecules
Set type: small molecule perturbation
Association: gene-small molecule associations by differential expression of gene following small molecule perturbation
Measurement: gene expression by L1000 assay

Increased expression (5):
GSTT1 LOC100505650 PHGDH PODXL TUSC3

Decreased expression (2):
- DUSP5 (dual specificity phosphatase 5)
- BGN (biglycan)
